Organism: Homo sapiens
Source: Enrichr library LINCS L1000 Chem Pert
Set type: genes differentially expressed after treatment with a drug or compound
Resource: https://clue.io/

Up-regulated or higher (32):
- CD55 (CD55 molecule (Cromer blood group))
- KYNU (kynureninase)
- STX1A (syntaxin 1A)
- MFAP5 (microfibril associated protein 5)
- LDLR (low density lipoprotein receptor)
- VCAN (versican)
- JUND (JunD proto-oncogene, AP-1 transcription factor subunit)
- SCD (stearoyl-CoA desaturase)
- FADS1 (fatty acid desaturase 1)
- AKR1B10 (aldo-keto reductase family 1 member B10)
- INSIG1 (insulin induced gene 1)
- IGFBP5 (insulin like growth factor binding protein 5)
- HMGCS1 (3-hydroxy-3-methylglutaryl-CoA synthase 1)
- IER5 (immediate early response 5)
- TRIM2 (tripartite motif containing 2)
- KDM3A (lysine demethylase 3A)
- MSMO1 (methylsterol monooxygenase 1)
- DHCR7 (7-dehydrocholesterol reductase)
- SQLE (squalene epoxidase)
- FASN (fatty acid synthase)
- DDIT4 (DNA damage inducible transcript 4)
- FADS2 (fatty acid desaturase 2)
- IDI1 (isopentenyl-diphosphate delta isomerase 1)
- LSS (lanosterol synthase)
- LIMCH1 (LIM and calponin homology domains 1)
- MMD (monocyte to macrophage differentiation associated)
- NFKBIA (NFKB inhibitor alpha)
- HMGCR (3-hydroxy-3-methylglutaryl-CoA reductase)
- DSP (desmoplakin)
- ARID4B (AT-rich interaction domain 4B)
- FDFT1 (farnesyl-diphosphate farnesyltransferase 1)
- SERPINB2 (serpin family B member 2)

Down-regulated or lower (48):
HHEX, TSPAN1, DKK1, SPOCK1, JUN, CD24, NEFH, ELANE, NEBL, ECM1, HSD11B1, DACH1, FABP5, CEACAM7, MME, MAP7, PLTP, EIF1AX, NR2F2, RNF128, LTF, ADRB2, XIST, NKX3-1, SLC25A6,
CPA3, CDCA4, HOXA10, CHI3L1, SRGN, MPO, RETREG1, SMC1A, TIPARP, PUDP, MXRA5, SPP1, SELENBP1, CREB1, CEBPA, SOX9, RBM3, HES1, PNPLA4, S100P, STK39, TCN1, EPHA3

Gene list: LJP006 MDAMB231 3H-MK-2206-10
